Set: Amsonic-Acid
Species: Homo sapiens
Database: Enrichr library LINCS L1000 Chem Pert Consensus Sigs
Set type: genes differentially expressed after treatment with a drug or compound
Resource: https://maayanlab.cloud/sigcom-lincs/#/Download

Up-regulated or higher (245):
FLT1, CYP4B1, SCD5, PCK1, NAA16, PCSK5, IGFBP2, DEPTOR, NNMT, MEIS2, GPATCH8, RLF, ST18, MEOX2, PCP4, ADH1B, FHL1, CEACAM5, STON1, CD34, P2RY14, INSM1, SLC1A3, AOC3, CEACAM6,
CNN1, CHP1, CEACAM1, CAV1, TCN1, VAMP1, GZMB, HIBCH, TRIP10, EIF1AY, ABCG2, ARID4B, PLA2G2A, NUP85, IL15, SORBS1, NCK1, RARRES1, MMP12, ALDH3A1, G0S2, KLK11, CXCL11, LEP, ARGLU1,
DCN, KLK10, MAPKAPK2, IRF8, SPON2, ITIH5, CSTA, CDH5, OLFM4, PSCA, UPF2, TMSB15A, GPNMB, PLIN1, LAMA4, MME, MCAM, MDFIC, TMEM47, IDH1, S100A10, SYNM, CALD1, NDN, FADS1,
SERPING1, RESF1, RGCC, SRSF1, PGAM1, ETNK1, LMOD1, RSRP1, TFF1, PNN, FADS2, HOXB2, SQLE, ALDH1A3, GABRE, TSC22D3, SC5D, WASF1, LGALS1, KANK1, KLK8, SMTN, CP, KDM5D, RPS4Y1,
SRC, COX7A1, SERPINB1, HSD11B1, TSPAN13, TFRC, IDI1, ADAMTS1, TGM2, ADIPOQ, SERPINF1, IL1RN, CCL4, BAZ2B, LYZ, HMG20B, CD38, LPAR6, BTAF1, ADAMTS5, ZNF589, KRT13, RFX5, PPL, SH3BP4,
CD200, TCF4, SELENBP1, ACKR3, LY6D, C1S, GBP1, C1QTNF3, MMP9, LEPR, ALDH1A1, TGFBR3, FASN, CTSK, C1R, RGS5, PRKAR2B, PFKFB3, COL15A1, KLK6, CXCL5, CIDEC, IFRD2, LUM, PTGER3,
KLK13, AHNAK2, MMP1, GLA, LGMN, NTS, FABP4, FCER1A, PALMD, TRIP6, TPM2, NMU, FILIP1L, RND3, DBI, SNRNP70, SCD, SLC12A2, KIF5C, DHRS3, PAGE4, SPARCL1, CD69, ATF3, SLC5A6,
PNISR, CFB, PRF1, BNIP2, CENPE, TIMP4, MXRA7, MMP10, DNTT, CCNL1, REG1B, CXCL9, LGR5, NME4, DMXL1, BMP4, RBPMS, SPON1, ACTG2, LSS, USP9Y, EIF5A, MYCL, CRIP2, EFEMP1,
CRABP2, RAB13, NSDHL, ODAM, CXCL10, SLC16A1, RARRES2, RSRC2, EMP1, CAV2, LTF, MCOLN1, REG3A, ST6GAL1, TRAPPC3, SHOX2, TUBB6, ECM2, PRKACB, REG1A, HMGCS1, PCOLCE2, ANKRD10, SOX11, DDX3Y,
PRKCB, LUC7L3, SERPINB9, CHRDL1, CFD, IDO1, GJA1, SREK1, CALR, JMJD6, GAS1, B3GNT2, ADGRG2, STOM, CSRP2, ATG3, ST14, AZGP1, BEX4, ECD

Down-regulated or lower (242):
ABAT, ABCG1, ACSL4, ADD3, AFP, AGA, AIMP2, AKR1C1, AKR1C3, ALCAM, ALDH3B1, ALDH6A1, ALOX5AP, ANK3, ANO1, APOM, ARG1, ARMCX2, ARPC1B, ASNS, ATF5, ATIC, ATP8A1, ATXN1, ATXN10,
AUTS2, BAG2, BCAS1, BIRC2, BPHL, BRD4, C9, CAMKK2, CBR3, CCNI, CD86, CDCP1, CDH11, CIB1, CLEC2D, CLGN, COL11A1, COLGALT2, CPB1, CREB3L2, CRP, CTSA, CTSO, CX3CR1, CXCL14,
CYB5R1, CYBRD1, DDAH1, DENND1B, DIAPH2, DIRAS3, DKK1, DLC1, DLK1, DLX5, DMAC2L, DNAJA3, DNAJC12, DRAP1, DSP, DTL, DUSP22, DUSP6, DYNLRB1, ECI2, EFHD1, EGR1, ENC1, ENO3, ENOPH1,
ENPP1, EPX, ERLIN2, EXOSC4, F2RL1, F3, FABP1, FAH, FAM120A, FBP1, FEZ1, FOXG1, FST, FTH1, GALC, GALNT10, GLOD4, GNG5, GPC3, GSTM3, GSTZ1, GULP1, HAL, HEBP1, HERC5,
HEY1, HMGA2, HOMER1, HSD17B2, HSPA8, IFI44L, IFI6, IFIT1, IFIT2, IGF2BP3, IGFBP1, IGHMBP2, IL17RB, INHBE, ISG15, ITPR3, JAG1, KCNJ16, KLF11, KYNU, LAMC2, LAMP5, LAPTM4B, LEPROT, LGALS3,
LOX, LRRC17, LRRC8D, LRRN3, LTBP1, LY75, LY96, MAGED2, MAP4K4, MAPKAPK3, MARCKS, MBP, MDK, MFAP3L, MICAL2, MPC1, NAP1L1, NAV2, NAV3, NBR1, NCALD, NDE1, NDUFB5, NDUFS8, NEDD4L,
NEFM, NFATC3, NGRN, NINJ2, NQO1, NRGN, NT5E, NTRK2, NVL, OARD1, OXTR, P4HA2, PADI2, PAH, PCK2, PCSK1N, PDGFC, PEG10, PFN2, PHLDA1, PLAT, PLEKHB1, PLLP, PLXNA1, PNMA8A,
POPDC3, PPBP, PPIF, PSAT1, PSPH, PTN, PTPN3, PUDP, QSOX1, RBBP8, RBKS, REPS2, RFTN1, RGS10, RGS4, RIN2, RRAGD, SCGB2A1, SCYL3, SDC4, SEC31A, SEMA5A, SERPINA1, SERPINA3, SERPINE1,
SGCE, SHMT2, SIRT3, SLC1A4, SLC20A1, SLC26A2, SLC2A10, SLC43A1, SLIT2, SMARCA2, SMC1A, SNAP25, SNCA, SNX11, SOAT1, SORBS2, SOX9, SQSTM1, STAG3, STC2, STK39, STS, STYXL1, SULT1C2, TBL2,
TBX2, THY1, TIMM9, TNIP1, TNNC1, TOMM34, TREM1, TRIM8, TSPAN7, TXNIP, TXNRD1, UBE3B, USP13, VEGFC, VNN1, WWP2, XPNPEP1
